oxacillin
Homo sapiens, Harmonizome dataset LINCS L1000 CMAP Chemical Perturbation Consensus Signatures

A penicillin antibiotic carrying a 5-methyl-3-phenylisoxazole-4-carboxamide group at position 6. (Chemical Entities of Biological Interest Ontology, CHEBI_7809)

Set type: small molecule perturbation
Association: gene-small molecule associations by differential expression of gene following small molecule perturbation
Measurement: gene expression by L1000 assay

Increased expression (4):
- IFNAR1 (interferon alpha and beta receptor subunit 1)
- ZNF682 (zinc finger protein 682)
- ZNF141 (zinc finger protein 141)
- RPH3AL (rabphilin 3A like (without C2 domains))

Decreased expression (7):
- NOS3 (nitric oxide synthase 3)
- CCNB2 (cyclin B2)
- EPHB2 (EPH receptor B2)
- NR3C1 (nuclear receptor subfamily 3 group C member 1)
- NFATC4 (nuclear factor of activated T cells 4)
- TBC1D8 (TBC1 domain family member 8)
- LGALS2 (galectin 2)
